Organism: Rattus norvegicus
Source: Enrichr library Drug Perturbations from GEO
Set type: genes differentially expressed after treatment with a drug or compound
Resource: http://www.ncbi.nlm.nih.gov/geo/

Up-regulated or higher (353):
Add2, Adm, Adora2b, Ahsp, Akirin1, Akr1b15, Alox15, Amd1, Amotl2, Areg, Arg2, Arid5a, Armcx5, Arrdc2, Arrdc4, Atf3, Atf4, Bcar3, Bcl10, Bcl2a1, Bex4, Bnc1, Brix1, Bst1, Btg2,
C5ar1, C9, Calb1, Calcb, Camp, Casp3, Ccl2, Ccl20, Ccl3, Ccl7, Ccnl1, Ccr1, Cct6a, Cdca7, Cdkn1a, Cdkn2aip, Cdr2, Cebpb, Cebpz, Cfl1, Ch25h, Chchd7, Chordc1, Chrne, Ciapin1,
Cited2, Cks2, Clcnkb, Cldn7, Cldnd1, Clk1, Clk4, Clp1, Coq10b, Cry1, Csf3r, Csrnp1, Cst7, Ctsl, Cwh43, Cxcl1, Cxcl2, Cxcr2, Ddit3, Ddx21, Ddx39a, Defa5, Depdc7, Dll1, Dlx1,
Dnaja1, Dnajb1, Dnajb3, Dnajb9, Dusp11, Dusp2, Dusp5, Dusp6, E2f5, Ebna1bp2, Ece2, Efna1, Egr1, Egr2, Eif1a, Eif3j, Eif4a1, Eif4a2, Eif5, Emc6, Epha2, Ereg, Exo5, Fam110a, Fam110c,
Fastkd5, Fbl, Fbxo27, Fbxo30, Fcnb, Flna, Fmo5, Fosb, Fosl1, Foxq1, Ftsj3, C1h19orf48, G0s2, Gadd45a, Gadd45b, Gar1, Gas5, Gch1, Gclc, Gclm, Gdf15, Glipr1, Gnl3, Gp2, Gypc,
H2AFX, HIST1H3F, Has2, Hbegf, Hemgn, Hexim1, Higd1a, Hmox1, Hmx1, Hpdl, Hsd11b2, Hsp90aa1, Hspb1, Hspd1, Hsph1, Icam1, Ier2, Ier3, Ifit3, Ifrd1, Igfbp3, Igsf6, Il1b, Il1r2, Jmjd6,
Klf1, Klf10, Klf6, Krt12, Krt17, Lamc2, Lilrb4, Llph, LOC100360174, LOC100360507, LOC100361467, LOC100909675, LOC100910573, Zfas1, LOC100912041, LOC100912093, LOC100912446, LOC100912465, LOC100912996, LOC102549726, Lypd8l1, Nid2-ps16, Albfm1, LOC363715, LOC683463,
LOC684841, Tcim, LOC689723, Prp2l2, LOC691600, Lrg1, Lto1, Lyar, Lypd8, Lyz2, Mad2l1bp, Maff, Mafk, Map2k3, Map3k6, Map3k8, Mapk1ip1l, Mars2, Mcpt8, Mcpt8l2, Mex3d, Mgat2, Mir29c, Mllt11, Mmp8,
Mybbp1a, Myc, Myd88, Nabp1, Napsa, Ndufaf4, Nfe2, Nfkb2, Nip7, Nkrf, Nmd3, Noc4l, Noct, Nolc1, Nop16, Nop2, Nop56, Nop58, Npm1, Ca1, Ca2, Nr4a2, Nrarp, Nts, Odc1,
Oser1, Osgin1, Osgin2, Nupr1, Pak1ip1, Pard6b, Pcna, Pde6h, Pdk4, Pdp1, Pgam5, Pglyrp1, Phlda2, Phlda3, Plat, Plaur, Plek, Plet1, Plk2, Polr1b, Polr1e, Polr1g, Polr3g, Pop1, Ppp1r15a,
Ppp1r18, Pprc1, Prg2, Prr13, Prss22, Np4, Ptgs2, Pthlh, Ptrh1, Pus3, Pvr, Pxdc1, Rassf1, Ratnp-3b, Rbm15, Rbm38, Larp4-ps1, C1h11orf24, C5h1orf122, Gtpbp4, Rgs2, Rhag, Rhd, Riok2, Riok3,
Ripk3, Rlim, Rnd1, Rnd3, Rnf39, Rnpc3, Rpf2, Rps24, Rrp9, Rrs1, Rsad2, Rsrp1, S100a10, S100a8, S100a9, S100g, Sell, Serpinb2, Sertad1, Sfn, Sfrp2, Sh3rf1, Slc19a2, Slc1a5, Slc20a1,
Slc25a25, Slc25a30, Slc4a1, Slc5a5, Slc7a11, Slc7a6os, Slfn3, Slfn2, Snhg4, Sowahc, Srgn, Srsf2, Srxn1, Stfa2l3, Stx11, Taf13, Tes, Tfrc, Tgif1, Timcc, Timm8a1, Timm9, Timp1, Tlr2, Tma16,
Tmsb15b2, Tnfrsf12a, Tp53rkb, Trib3, Trmt10c, Trmt6, Trmt61a, Tslp, Ttpal, Tuba4a, Txnrd1, Uchl3, Usp27x, Utp3, Utp4, Vegfa, Wdr12, Wdr43, Wsb1, Ypel4, Zbtb10, Zc3h12a, Zfand2a, Zfp622, Zfp655,
Zfp772, Zfp296, Zyx

Down-regulated or lower (246):
Abcc1, C13h1orf116, Lrrc26, Muc2, Akap19, Abcc4, Acta1, S100a7a, Bbs9, Lmcd1, Nt5e, Ltbp1, LOC100365221, Sprr1a, Kctd1, Ppp2r2b, Chodl, Sprr3, Foxp2, Tp53i3, Fig4, Cadm1, Mecom, Pik3c2g, Ano1,
Fmo3, Myo5b, Fam25a, Chrna9, Hykk, Fads2b, Krtdap, Coq8a, Eya2, Dnase1, Gdpd3, Afg1l, Rgmb, Dglucy, Calml3, Pbsn, Pgap4, Fcgr3a, Dbp, Avp, Gna14, Obp2b, Slc43a2, Adgrf5, Pced1b,
Il34, Prkch, Spats2l, Adamts15, Pgcka1, Slc5a11, Glg1, Mup5, Mbnl3, Faim2, Asprv1, Serpinb6b, Plcl1, Slc25a13, Myl1, Scin, Paqr5, LOC100912727, A2ml1, Upk3bl1, Foxe1, C18h5orf46, Palmd, Mllt3, Crct1,
Tor3a, Muc5ac, Drc11, Slurp1, Apod, Ecrg4, Lrrc24, Myl11, Plscr2, Chn2, Krt4, Tnfrsf19, Lrrc20, Ptprg, Tnnc2, Aox4, Gnai1, Pip5k1b, Cdkal1, Cuedc1, Cpm, Plxdc2, Serpinb3a, Pik3r3, Lgalsl,
Tyw1, Dact2, Gpr37, Dmbt1, Ssbp3, Clec11a, Cant1, Mup4l1, Slc25a10, Scn4b, Btbd16, Cxxc4, Gdf10, Cabs1, Pla2g4a, Nfia, Tchh, Efhc1, Cacnb3, Arhgap18, Fbp1, Egf, Kiaa1958, Sparc, Vav3,
Lce3fl1, Clca1, Fat2, Sec16b, Srbd1, Npas2, Lgi1, Cxcl13, Asap3, Pou2f1, Cnfn, Poc1b, Kyat3, Anp32a, Myzap, Runx1, Endou, Vps13b, Nedd4l, En2, Ptpn13, Syt17, Emp1, Cpped1, Rnf180,
Golm1, Krt24, Ppfibp2, Gmpr, Tnni2, Mgat3, Pgr, Atp13a5, Ntf3, Slc6a6, Nat8f5, Ivd, Ckm, Pdss2, Mark2, Cc2d2a, Slc16a7, Tmprss11d, Ooep, Vgll4, Sbsn, Akr1c19, Stfa3, Rarg, Dmrt2,
Tsn, Tspyl4, Lcnl, Dapk2, Rig1, Slc39a2, Klk10, Rnf125, Nedd9, Cyp4b1, Lypd6b, Meis2, Cimap1a, Pmp22, Uts2r, Tnn, Plcb4, Hspa13, Cndp1, Blvra, Erbb2, Atrnl1, Dhrs3, Fgfr3, Sema3d,
Pou2af3, Hpgd, Galnt7, Scel, Ly6g6c, Klf9, Slc22a4, Kap, Rd3, Spidr, Pdpk1, Bbx, Dmkn, Tmem35a, Tmem14a, Bik, Pla2g10, Krt10, Ttc39a, Rasd1, Efhd1, Tasp1, Cytl1, Gphn, Slc2a13,
Defb4, Pcp4l1, Obp3, Krt1, Mef2c, Stk3, Klhl32, Fmo1, Nkain3, Kcnj16, Bmyc, Nbl1, Plch1, Mnd1, Rab40b, Myb, Scara5, Qtman, Foxa1, Arhgap42, Trib2

Set: formaldehyde 712 rat GSE7002 sample 3551
Study: GSE7002
